Organism: Homo sapiens
Source: Enrichr library RummaGEO DrugPerturbations 2025
Set type: genes differentially expressed after treatment with a drug or compound
Resource: https://rummageo.com/

Up-regulated or higher (487):
TSPYL4, STEAP1, CDCA3, DYRK1B, GOLM1, UGT2B11, WTAP, CYFIP2, SCAF8, TMEM135, CCDC117, ACTMAP, OSBP, PIK3R3, NEK9, MTERF4, PHF12, RGS3, THTPA, NCOA7, CCNI, KAT2A, SHROOM2, SLAIN2, ERLIN2,
ARSG, KLHL36, TSHZ1, EPN3, CACYBP, CLMN, EFNA5, MTHFR, STK33, SLC39A6, CCDC169-SOHLH2, TMEM68, PRKD1, RBM47, BAIAP2, CHRNA2, OMA1, SLC38A1, PPP3CA, MORC2, ASAH1, PDSS2, F8, DNAJC7, MYO6,
SLC31A1, FYRD1, NUP93, EPHA6, AP1G2, DNASE1, IL1R1, SREBF2, MARVELD2, SPATA31H1, SLC45A3, FLCN, ZER1, CRB3, ALDH3A2, SLC26A11, NEO1, CFAP263, PODXL2, PTPN18, KLHL25, PCGF3, GSR, GAGE2A, GRTP1,
NIPSNAP1, TOM1L2, STAT5B, ERMAP, SYCE3, ABCB6, DNAH1, EIF4B, RAB6C, GALT, ACADVL, NEIL2, SERINC5, TRIM16, LRIG1, MYBPC1, TGM3, TKFC, FAM174B, GUCD1, DUSP16, ZNF582, SNN, STK39, ZBTB37,
UNC13B, PTGR1, CNDP2, GSE1, EARS2, PHF8, C2orf76, CDC42BPG, IL6R, MAPK8IP2, ZFAND5, GRHL2, ASNS, SLPI, HSD3B7, LIMCH1, LRRC26, PPP2R2C, RNF103, CLN8, ARFGEF3, RDH11, HSP90AB1, SEL1L3, FAM234B,
MXD4, UBQLN1, THEM4, SELENBP1, RASSF3, FAIM, FBXL17, CEL, FOLH1, SLC25A33, SPAG5, ACP3, HSPA4, RCAN2, REEP5, ZBTB7B, TCEA1, NKX3-1, ADAT3, TM2D3, TARS3, NECAP1, NUDT19, NBR1, UGT2B28,
FDFT1, DBNDD1, PRAME, MAGEA1, NUDT16, ARHGEF9, ADGRL1, CBLN2, PDCD4, F5, IGF2R, CYP4V2, RGPD2, TAFA4, NAAA, TNKS, GFM2, GATA2, ERBB3, ABCC4, GHDC, TACC2, CLCN3, TP53INP2, MYL5,
STX3, ZNF502, PRDX3, DNAJA2, BRD8, ABAT, ACADSB, CYB5D2, COQ8B, SEPTIN3, OXLD1, MPC2, H6PD, ZNF229, PLA2G6, CDYL2, FOXA1, HID1, ARSD, ZC3HAV1, SMIM14, MLLT6, GTF3C1, KIAA1217, HINT3,
KLHL12, AHSA1, PIR, RRAGD, ARRDC1, AMACR, MIER2, PDXDC1, RAB17, ALDH6A1, KDM4C, TOMM20, SEPHS2, DHCR24, MAOA, DSC3, TMEM184C, PEX7, NUDT16L1, DAZAP2, CNOT7, VPS35L, TCAF1, DNAJB4, DCAF6,
ABHD2, RNF41, RABGAP1, LITAF, SEMA4A, PIGS, ADH1C, GABPB2, EPB41L4B, TAF7, SDSL, LPCAT3, CBX6, ERBB2, ST13, F8A3, PCCB, PSAT1, TCP1, SLC16A6, DGKQ, ABI3, RPS3A, PROM2, IYD,
ABCA2, BBS4, SUFU, PROX2, CARD14, RNF146, TOM1, DCLRE1A, TMT1A, SLC34A3, NMNAT1, FXR2, NETO1, ATP2C2, TSPYL1, TESC, ZNF862, TTC39B, SYNE4, IP6K2, TMPRSS2, CBX5, LOC102724560, PLA2G2A, SLC38A7,
CARD16, MRFAP1, HEPH, LAMC1, CDKN1B, AP1G1, SHROOM3, HLA-DMB, CREB3L4, PHKB, NEURL1B, MUTYH, LINGO4, PTK2B, CTNNA1, ALOX15, H2BC21, CDIP1, UGDH, MAFB, SREBF1, ARHGEF26, GABARAP, IARS1, THNSL2,
TOB1, IRX5, ACSM3, DNAJA1, PRR19, PLA2G4F, CLSTN1, ZNF429, ARL6IP1, NFX1, SDCBP, F8A2, ABCC1, HOMER2, RFLNB, NLRP2, ACTR1B, SHBG, RHOB, DEF8, EPHB3, RTN1, TRAF4, TADA2A, ACACA,
FGFR3, SIAE, NCOR1, C11orf71, SRXN1, GARRE1, DENND1C, CRADD, SERPINA3, VPS37A, FBXO25, CDPF1, NDRG2, MTMR9, LRRC4C, SPOCK2, AARS1, METTL16, BNIP3, ARHGAP44, MAN1B1, CAB39L, FAM114A1, NXPH4, ABHD4,
GOSR1, PPP1R7, HSD17B4, TRIM4, IFT122, STAT3, RXRA, ARHGAP19, FOXRED2, UBQLNL, MAGEA4, HMGCS2, IDH1, KDM6B, RAB11A, ETFDH, GHITM, MKNK2, TM7SF2, ACD, GSTA2, SARAF, TBL1Y, ISX, CASTOR2,
GCLM, NPDC1, SCD, ITM2B, UQCRC2, BMPR1B, CRYL1, NIPSNAP3A, TANC1, FOXD4L6, ARHGAP35, FZR1, SPATA18, PTCH1, UBN1, PLPP6, TMEM129, ATP7A, ICA1, SYNRG, HOOK2, KIAA0513, CASZ1, KRTCAP3, ARHGAP6,
NUPR1, DAPL1, ZNF467, SACK1F, NINJ1, ZNF76, UBE2B, TLE3, MCCC1, PAAF1, SCARB2, ZNF747, PWWP3A, ETFA, CLK3, WWP2, VWF, MCCC2, NT5DC1, GABRB3, BCL6, DNASE2B, PCSK6, HEXA, ENDOD1,
PEBP4, UBE4B, ANK3, DGLUCY, CPT2, MAP7, DDIT4, WDR37, SLC2A12, INSIG1, CTNNA2, EPB41L5, MTIF3, KLHL1, PNPLA7, TERF2IP, CCNG1, FA2H, DBT, PLPP5, EGF, ATP5F1A, PDHX, REPIN1, HAPSTR1,
ANKEF1, FLYWCH1, SLC44A4, PCDHB16, DVL3, ZNF75D, ATXN7L3B, XPOT, GLYAT, C1orf21, ACSL1, CDK19, CAMK2N1, MAGEA8, FECH, MED28, TMEM97, NECAB3, UNKL, EFNA1, PLEKHB1, LYNX1, TP53INP1, CYB5A, NOX4,
USP54, SCNN1A, MED18, LGALS8, TBX10, PROC, CTDSPL, TNFRSF10D, RIPOR2, HMG20B, SLC46A1, NFIA

Down-regulated or lower (994):
ABCC3, ABHD6, ABI2, ABI3BP, ABTB2, ACAA2, ACER3, ACOD1, ACOT4, ACOT7, ACTG1, ACTN1, ACTN4, ACTR2, ADAM8, ADAMTS14, ADAMTS15, ADARB1, ADCY7, ADCY8, ADGRE5, ADGRF1, ADHFE1, ADO, ADRA1D,
ADRB2, AFAP1, AGAP1, AGFG1, AGPS, AGRN, AHNAK2, AHR, AIFM2, AJUBA, AK1, AK5, AKT3, ALCAM, ALDH1A3, ALDH3B1, ALDH5A1, ALDH7A1, AMIGO2, AMOTL2, ANKLE2, ANKRD13A, ANKRD30A, ANKS6, ANTXR1,
ANTXR2, ANXA1, ANXA5, ANXA7, AOX1, AP1M1, AP3M1, AP3S1, APLN, APP, ARAP2, AREG, ARF6, ARHGAP29, ARHGAP42, ARHGEF18, ARHGEF2, ARHGEF28, ARHGEF7, ARL4A, ARPC1B, ARSJ, ASAH2B, ASAP1, ASB9,
ASPH, ATAD3A, ATAD3B, ATF6, ATF6B, ATG101, ATG16L1, ATG3, ATG4B, ATP6V1C1, ATP8B2, ATXN7L3, AZIN1, B3GALT5, B4GALT4, B4GALT7, BAG2, BCAR3, BFAR, BHLHE40, BIN1, BMAL2, BOP1, BRIP1, C12orf75,
C1orf105, C1orf174, C1R, C2CD2, C3orf52, C4orf46, CABLES2, CACHD1, CALM1, CALM2, CALU, CAPN2, CARM1, CASKIN2, CAV1, CCDC68, CCDC9B, CCND1, CCNY, CD24, CD55, CD59, CD83, CDC50B, CDCA4,
CDCA7, CDCA7L, CDH11, CDK11B, CDK17, CDK6, CDYL, CEACAM6, CENPB, CENPL, CEP15, CERCAM, CFL2, CHCHD3, CHRAC1, CHST11, CHST12, CIAO1, CISH, CLASP2, CLCF1, CLCN4, CLIC3, CLIP2, CLMP,
CLPTM1, CMSS1, CNIH1, CNN3, CNRIP1, COL12A1, COL18A1, COL5A2, COL6A1, COL6A2, COMMD3-BMI1, CORO1C, COX16, COXFA4L3, CPSF1, CPT1C, CREM, CRIM1, CSE1L, CSTF2T, CTNNBL1, CTNND2, CTPS1, CTSC, CUL2,
CXCL1, CXCL8, CXorf38, CYFIP1, CYRIB, DCAF13, DCAF15, DCAF4, DCBLD2, DECR1, DEF6, DENND3, DENR, DESI2, DGKA, DGKD, DHX30, DHX37, DIMT1, DIS3, DKC1, DLX1, DMRTA1, DNAAF2, DNAJA4,
DNAJC5, DNAJC9, DNM1, DNMT1, DOCK4, DOCK5, DONSON, DPF3, DPH2, DPH3, DPY19L1, DPY19L4, DPYSL3, DTL, DTX3, DTX3L, DUSP4, DUSP7, DVL1, DYRK3, E2F5, E2F8, ECD, ECE1, ECM2,
EFEMP1, EFNB1, EFR3A, EFR3B, EGFR, EHBP1L1, EHD1, EHD4, EIF2AK2, EIF2B2, EIF2S1, EIF3C, EIF4A3, EIF4E3, EIF6, ELFN2, ELL2, EMP1, EN1, ENAH, ENO2, ENY2, EPAS1, EPB41L2, EPB41L3,
EPDR1, EPHA2, EPHB2, EPHB4, EPHB6, ERAP1, ERAP2, ERCC2, ERICH5, ERO1A, ERRFI1, ESAM, ESM1, ESR1, ETS1, EXD2, EXO1, EXOC2, EXOC6B, EXOSC4, EXT1, EZH2, EZR, F12, F2RL1,
FABP4, FAM107B, FAM131B, FANCE, FAR2, FBP1, FBXO45, FCHO1, FCHSD2, FERMT2, FGD6, FGF5, FGFR4, FHL2, FLII, FLNA, FLNB, FMN2, FMNL2, FMNL3, FOXC1, FOXQ1, FRMD6, FRMD8, FSCN1,
FSTL1, FTSJ3, FUCA2, FUS, FUT8, FYB1, FZD4, GALK1, GAR1, GBE1, GEMIN5, GGA3, GJA3, GJD3, GLI3, GLRB, GLRX, GMNN, GNA12, GNAI2, GNG2, GNPNAT1, GOLGA7B, GOLIM4, GORAB,
GOSR2, GPATCH8, GPC1, GPC4, GPR161, GPR176, GPR37, GPRC5C, GPX8, GRAMD1B, GRID2, GRN, GSDMD, GSDME, GSN, GSTM2, GSTP1, GTF2H4, H1-0, H3-3B, HAS2, HAS3, HAUS2, HBEGF, HDAC7,
HDAC9, HEATR6, HECW1, HEG1, HELZ2, HGH1, HHEX, HHIP, HLA-A, HLA-E, HMG20A, HMGA2, HNRNPH3, HNRNPR, HOMER3, HOOK2, HOXA10, HOXD13, HPCAL1, HRNR, HSPA1A, HSPA5, ICMT, IDH3A, IDS,
IFFO2, IGFBP5, IKBKE, IL13RA1, IL17RD, IL18R1, IL24, IL4R, IL7R, INF2, INHBA, INHBB, INPP1, INSYN2B, INTS11, IP6K1, IPO5, IRF1, IRS1, ITGA2, ITGA3, ITGA6, ITGB1, ITGB2, ITGB4,
ITGBL1, ITPR3, ITPRIP, JAG1, JAK1, KANK1, KAT6B, KCNG1, KCNJ12, KCNK1, KCNK15, KCNK6, KCNN4, KCTD12, KCTD2, KDELR3, KDR, KIF18B, KIFC3, KITLG, KLC1, KLF10, KLF11, KLF12, KLF5,
KLF6, KLHL5, KPNB1, KRT17, KRT19, KRT4, KRT81, KRTAP3-1, KRTAP4-9, L3HYPDH, LACC1, LAMB1, LAMB3, LAMC2, LAPTM4B, LATS2, LDHA, LDLRAD3, LGALS1, LHFPL2, LIF, LIMS1, LIX1L, LMBR1, LMNA,
LMO7, LOC102724023, LOC102724428, LOXL2, LPCAT1, LPCAT4, LRP12, LRRC38, LRRC8C, LRWD1, LSM11, LTBP1, LURAP1L, LUZP1, LYAR, MACROH2A2, MAFF, MAL2, MAP3K14, MAP3K20, MAP4K2, MAPK1IP1L, MAPRE1, MATN2, MAX,
MCAM, MCM4, MCUB, MECOM, MED30, MED6, MELTF, METTL13, MEX3A, MGLL, MICA, MICAL2, MLC1, MMAB, MMP23B, MMP28, MOB1A, MOK, MPG, MPRIP, MRI1, MRPS5, MRTO4, MSANTD3, MSH6,
MSN, MTCL1, MTERF3, MTRR, MUC13, MUC16, MYCBP2, MYO10, MYO1B, MYO1E, MYOF, NAA50, NABP1, NAT10, NBPF1, NBPF20, NCAPG, NCEH1, NCK2, NCKAP5L, NEFL, NES, NFE2L3, NGEF, NGLY1,
NHS, NIN, NIP7, NIPA1, NLGN2, NMD3, NMT2, NNT, NOG, NOL10, NOL11, NOM1, NOSIP, NOTCH2, NOX5, NPAS2, NPHP4, NPR1, NPTN, NPY1R, NR2C1, NR2F1, NR4A1, NRBF2, NRP1,
NSFL1C, NSUN2, NTSR1, NUAK1, NUB1, NUDCD1, NUMB, NXT1, OAS1, OAS3, OAT, OBSL1, OGFR, OLFML2B, OPTN, OSBP2, OSBPL10, OSBPL3, OSBPL6, OSMR, OXTR, P2RY2, P3H1, P4HA1, PABPC4L,
PACC1, PACSIN3, PADI1, PAFAH1B2, PAK1IP1, PALLD, PALM2AKAP2, PALS1, PANX1, PARD3, PARP14, PARVA, PAX9, PCDH10, PCOLCE2, PDCD1LG2, PDE1C, PDE4DIP, PDE8A, PDLIM1, PDLIM7, PDPR, PDXK, PEG10, PFKFB2,
PFKFB3, PFN2, PGM1, PGM2L1, PHACTR3, PHF19, PHLDA1, PHLDB1, PHLDB2, PHTF1, PID1, PIM2, PINK1, PITPNB, PKP1, PKP2, PLAGL1, PLAT, PLAUR, PLCB3, PLCD3, PLCE1, PLCL2, PLEKHA2, PLEKHG5,
PLIN2, PLPP3, PLS3, PLTP, PLXNA1, PM20D2, PNMA1, PODXL, POLD1, POLE2, POLR1B, POLR1G, POLR2K, POLR3A, POLR3C, PPARG, PPARGC1B, PPFIBP1, PPIC, PPIF, PPM1F, PPP2R5E, PPP3CA, PPP3CB, PPP4R1,
PPY, PRAG1, PRDM8, PRELID2, PREX1, PRKAB2, PRKCA, PRKCH, PRKCZ, PRKD3, PRNP, PROCR, PRPF31, PRR11, PRR15, PSEN1, PSMA3, PSMC6, PSMD14, PTDSS1, PTK2, PTK6, PTK7, PTPN12, PTPN14,
PTPRK, PTX3, PUS1, PUS7, PWP1, PWP2, PXDC1, PXDN, PXK, PYGB, PYGL, QTRT1, QTRT2, RAB1A, RAB23, RABGEF1, RAD18, RAI14, RAN, RAP1B, RAP2B, RASL10B, RASSF8, RAVER2, RBBP7,
RBM19, RBM28, RBMS2, RBMX, RCAN1, RCN1, RECQL4, RELB, RELT, REPS1, REXO2, RFC4, RFWD3, RGS19, RGS2, RHOQ, RILPL1, RIN2, RIOK1, RIPK4, RNASEH1, RNF223, RNMT, RORA, RPUSD4,
RRBP1, RRM2, RRP15, RRP1B, RRP9, RRS1, RTL9, RUNX1, S100A5, SAMD8, SAMD9, SAP30BP, SAR1A, SCCPDH, SCD5, SCRIB, SCRN1, SDC4, SDCCAG8, SEC14L1, SEC14L2, SEC24C, SEH1L, SEMA3E, SEMA3F,
SEMA4B, SEMA7A, SEPTIN10, SERPINB5, SERPINB7, SERPINB8, SERPINE1, SERPINE2, SERPINH1, SERTAD2, SFSWAP, SGCB, SGCE, SGMS1, SH3GLB1, SH3KBP1, SHH, SHQ1, SIM2, SIPA1, SIPA1L1, SIX4, SLC12A4, SLC16A1, SLC16A3,
SLC16A9, SLC20A1, SLC25A19, SLC25A24, SLC25A32, SLC25A43, SLC26A2, SLC2A1, SLC35F2, SLC38A2, SLC4A11, SLC6A6, SLC7A5, SLC8B1, SLCO1B3, SLCO4A1, SLFN13, SLITRK4, SLTM, SMAD3, SMOX, SMURF2, SMYD2, SNAP47, SNAPC1,
SNX24, SNX6, SNX7, SNX8, SORCS2, SORL1, SOS1, SOWAHC, SOX7, SOX9, SP100, SP140L, SPAG9, SPART, SPATC1L, SPATS2L, SPDEF, SPHK1, SPIRE1, SPOCK1, SPRED1, SPRY2, SPRY4, SPTAN1, SRGAP1,
SRPK1, SSPN, STAC, STARD13, STARD9, STC2, STEAP3, STEEP1, STK10, STK17A, STK26, STK38, STMN3, STT3B, STX1A, STX2, SULF2, SUPV3L1, SWAP70, SYNJ2, SYT16, TAF2, TANC2, TASOR, TBC1D25,
TBX2, TCEA3, TCFL5, TCOF1, TEAD1, TEAD4, TENT4A, TENT5A, TFAP2A, TFCP2, TFDP1, TFRC, TGFA, TGFB2, TGFB3, TGFBR2, TGOLN2, THADA, THAP12, THBS1, THG1L, THSD4, TIGD5, TIMM21, TIMM9,
TIMP2, TIPARP, TIPE1, TJAP1, TM4SF1, TMCC2, TMEM101, TMEM121, TMEM200A, TMEM200C, TMEM216, TMEM254, TMEM263, TMEM43, TMEM50A, TMEM63A, TMEM70, TMIE, TMSB15C, TMSB4X, TMX1, TNFAIP3, TNFRSF12A, TNFRSF14, TNFRSF21,
TNNC1, TOMM70, TONSL, TOP1MT, TP53BP1, TP53RK, TPGS1, TPM3, TPM4, TRAM1, TRIM38, TRIM6-TRIM34, TRIO, TRIP10, TRIP6, TRMT6, TRMT61A, TRMU, TRPV3, TSLIG3A, TSPAN2, TSPAN4, TSPAN6, TSPAN8, TTC22,
TTC7A, TTC9C, TTL, TTLL11, TTPAL, TTYH2, TUBB2A, TUBB6, TWF2, TYK2, UBA2, UBE2G2, UBE2L6, UBE2Q2, UBP1, UBTD1, UGT8, UHRF1, URB2, USP11, USP25, USP36, UTP18, UTP20, UTP25,
UTP4, UXS1, UXT, VCL, VDAC2, VEZF1, VIRMA, VKORC1L1, VMA21, VOPP1, VSIR, WASHC2A, WDR12, WDR4, WDR43, WDR74, WNK4, WNT7B, WNT9A, WSCD1, WWTR1, XK, XRN2, YWHAZ, ZC3H12C,
ZCCHC24, ZDHHC8, ZFP36L1, ZNF17, ZNF175, ZNF22, ZNF251, ZNF281, ZNF346, ZNF496, ZNF503, ZNF639, ZNF697, ZNF699, ZNF707, ZPR1, ZSWIM6, ZW10, ZWINT

Set: GSE48812 11 V 6 SULFORAPHANE HUMAN
Study: GSE48812
